LJP006 SKBR3 24H-lapatinib-10
Homo sapiens, Enrichr library LINCS L1000 Chem Pert

Set type: genes differentially expressed after treatment with a drug or compound
Resource: https://clue.io/

Up-regulated or higher (107):
CAMK2N1 DDR1 KCNJ2 SPDEF AMIGO2 ERBB3 SYBU EFHD1 IFI27 COMP ENPP4 CLDN3 H1-0 APOD PLCB4 TRIM2 S100P CPD DEPTOR PIP SCGB2A1 STC2 TSC22D3 MFAP5 MECOM
MME TOX3 ACKR3 FXYD3 MGLL ORAI3 CD9 PLAAT3 SCGB2A2 SCNN1A ADRB2 CD99 LTBP3 QARS RTN2 CFB HES1 GRB7 RETREG1 WFDC2 CITED2 MYO1D EIF4B KRT18 NOS3
ESR1 P2RX4 CCNG2 MAN1A1 ALCAM THBS4 PCCA NIBAN1 DNAJC12 TMPRSS4 PCK1 BIK TFPI2 KRT19 ELF3 MVP AZGP1 GALNT7 MLPH RAP1GAP NUCB2 MYO6 CEACAM6 TFF3 CRIP1
SELENBP1 DAB2 PAPSS2 BCL2L1 MXRA5 SCGB1D2 ADIRF TXNIP KDM3A TNIP1 TTC39A VPS28 ELAPOR1 TPBG MTUS1 XBP1 COL15A1 TBC1D9 AGR2 HBP1 KLHL24 FUCA1 HNMT CFD CDC42BPA
CDKN1C MUC1 KLHDC2 CMAHP WDR45 KAT6B RAB13

Down-regulated or lower (91):
ACOT7 AKR1B10 AMD1 ANP32E ANXA10 ATAD2 AURKA BIRC5 CCNA2 CCNB2 CCND2 CCNF CDC20 CDC42 CDCA3 CDK1 CDKN3 CENPA CENPE CHEK2 CKS1B CKS2 CLDN18 CLTB COL4A5
COL4A6 CTPS1 CXCL8 DCK DEPDC1 DLGAP5 DNAJA1 EIF4E FABP5 FABP7 FGFR3 GINS2 GTSE1 HACD3 HOPX HOXA5 HSPA1A HSPD1 HSPH1 ID1 IL1RN KIF18B KIF20A KPNA2 KRT16
KRT5 KRT6A KRT6B LMNB2 MCM4 MELK MYBL2 NOP16 NPR3 NUSAP1 PCLAF PGC PLK1 PRC1 PSMD10 PTGDS PTP4A1 RBP1 RGS4 RRM2 SERPINA1 SLC16A1 SLPI SMC4 SPRR1A
SRM STMN1 TACC3 TESC TMEM97 TOP2A TPM1 TPX2 TRA2B TUBA4A TYMS UBE2C UBE2S YME1L1 ZWILCH ZWINT
